Organism: Homo sapiens
Source: Harmonizome dataset Tahoe Therapeutics Tahoe 100M Perturbation Atlas
Set type: drug perturbation
Association: gene-drug perturbation associations by differential expression of gene following drug perturbation
Measurement: gene expression by RNA-seq

Increased expression (100):
FN1 NAMPT MYH9 AKAP12 SPARC FNDC3B AHNAK RB1CC1 TRIO CD44 DCBLD2 SOD2 UGCG PABPC1 NAV2 HSP90AB1 CDK19 FLNB LRRFIP1 ELL2 TOP2A JMJD1C ABCA1 SERPINE1 APLP2
HIF1A USP9X NDRG1 ITGB1 UBA6 APP PGK1 LDHA DSCAM SFTPA2 HIVEP2 ARRDC3 ANLN ATP13A3 PCBP2 MSN HUWE1 STC1 VIM AKAP13 STAT1 NPM1 TENT5A VEGFA SPTBN1
TNS3 IQGAP1 RTN4 SPAG9 SDK1 DLG1 P4HA1 UACA MARCKS AGAP1 COL6A3 CKAP5 CTNNB1 PITPNC1 UBC CDCP1 ARFGEF3 ACTN1 CD99 UBR4 SCD TUBB HNRNPA2B1 MARCHF6 PTPN12
OGA PHLDB2 SWAP70 NIPBL FNIP1 YWHAQ IL1RAP TXNIP SDC4 KIF4A YWHAZ STAT3 CSDE1 DST FMNL2 FAM3C AFDN PRELID2 ITGA2 KTN1 CLTC MYOF PPARD CAP1 PDE10A

Decreased expression (100):
FTL IER3 HSPA5 RPS6 TMSB10 RPS8 RPL37A IGFBP3 RPLP1 RPS24 TPT1 RPLP2 RPL23 HSP90B1 IQCJ-SCHIP1 BICC1 MAGI2 RPS19 RPS25 INTS6 RPL12 RPL35A NHS MT2A FRMPD4
RPL32 RPL35 RPS13 TMSB4X RPL36 RPS3 GNAS RPL19 RPS21 RPL9 PTPRK RPS12 VCAN CDH13 RPS2 RPS20 RPL39 HSP90AA1 RPL36A RPS4X RPL17-C18orf32 RPS17 RPS29 RPL38 RPS27A
RPL28 IFIT2 RPS10 WSB1 RPL13A S100A9 ASTN2 RPL27A RPL15 RPS27 NACA IARS1 ISG15 GLIS3 IFITM3 TPM4 RAI14 RTN3 RPL31 RPS14 RPL18 RACK1 PSMA7 RPL34 HILPDA
RPL8 TMEM178B RPL7A SQSTM1 RPL5 AHI1 RPL10A WTAP RPS23 KYNU TKT PALLD RPL30 RPL11 SLC35F3 GAPDH RPLP0 UBB NCOA7 RPL26 GRIN2A LOC112694756 ATF4 TTC3 RPS15

Set: Idoxuridine_SNU-423
Idoxuridine perturbation in SNU-423 cell line (Tahoe Therapeutics)
